Set: Perturb_12293_OE_RORC_SRP066204
Species: Homo sapiens
Database: Harmonizome dataset PerturbAtlas Signatures of Differentially Expressed Genes for Gene Perturbations
Description: OE perturbation targeting RORC in MDA-MB-231 cell line (Study accession: SRP066204) (PerturbAtlas)
Set type: gene perturbation
Association: gene-gene perturbation associations by differential expression of gene A following perturbation of gene B
Measurement: gene expression by RNA-seq

Increased expression (100):
KRT8, GPR39, ERCC1, H2BC15, DNASE1, FAM149B1, ESRRA, MMACHC, LSMEM2, PPP2R5D, TUBB6, INTS11, MXD3, SEC61A2, LPCAT3, RPS29, WDR38, ATG10, FBXL6, ENTPD1, NDRG4, P2RY11, BMP6, FSIP1, ENO3,
ACO2, KLC1, VTI1B, GLOD4, JMJD8, TBCE, TSPAN31, NRDE2, GATC, SLC9B1, DOC2A, SRR, EIF2AK2, CNP, LRPAP1, LAMA5, RMND5B, LOC122455342, PSMC3IP, EEF2KMT, MFSD11, WDR55, KIF2A, NR2C2, LCORL,
SNAP47, ABRAXAS1, DCLRE1C, AP4S1, KAT5, SAMD11, ALG1, EME1, SARM1, OTUD4, LYPD1, ACAT2, RNF123, THAP3, LRTOMT, ASB6, TRIM14, B3GNT4, NCAPH2, DDTL, ARL10, HIF1AN, ANAPC10, ZBTB25, RPAIN,
FANCD2OS, RUVBL1, TESK2, CCDC73, FANCI, RAD9A, SZT2, POLG, CRYBG3, MLX, ACSBG1, SPAG17, CD74, COPB2, MEIOC, CCNK, SMPD4, CRLF1, C12orf76, CIMIP2A, EIF2B1, SUGP2, ENDOG, BICDL2, WNT2B

Decreased expression (17):
- KIF23 (kinesin family member 23)
- TMEM218 (transmembrane protein 218)
- CTR9 (CTR9 component of Paf1/RNA polymerase II complex)
- RBBP4 (RB binding protein 4, chromatin remodeling factor)
- BEND3 (BEN domain containing 3)
- COG5 (component of oligomeric golgi complex 5)
- SPATA1 (spermatogenesis associated 1)
- MRNIP (MRN complex interacting protein)
- TPT1 (tumor protein, translationally-controlled 1)
- ELMOD3 (ELMO domain containing 3)
- HNRNPA2B1 (heterogeneous nuclear ribonucleoprotein A2/B1)
- HSP90B1 (heat shock protein 90 beta family member 1)
- BBIP1 (BBSome interacting protein 1)
- TMEM79 (transmembrane protein 79)
- TPM4 (tropomyosin 4)
- BOP1 (BOP1 ribosomal biogenesis factor)
- LDLRAD2 (low density lipoprotein receptor class A domain containing 2)
